Organism: Homo sapiens
Source: Harmonizome dataset NIBR DRUG-seq U2OS MoA Box Gene Expression Profiles
Set type: drug perturbation
Association: gene-drug perturbation associations by differential expression of gene following drug perturbation
Measurement: gene expression by RNA-seq

Increased expression (62):
- CDC20 (cell division cycle 20)
- SRMS (src-related kinase lacking C-terminal regulatory tyrosine and N-terminal myristylation sites)
- POLR2E (RNA polymerase II, I and III subunit E)
- RPL18 (ribosomal protein L18)
- TNNT1 (troponin T1, slow skeletal type)
- RPL37A (ribosomal protein L37a)
- RPS28 (ribosomal protein S28)
- EIF5AL1 (eukaryotic translation initiation factor 5A like 1)
- RPL18A (ribosomal protein L18a)
- CCNI (cyclin I)
- COX6B1 (cytochrome c oxidase subunit 6B1)
- SSNA1 (SS nuclear autoantigen 1)
- EIF4EBP1 (eukaryotic translation initiation factor 4E binding protein 1)
- RPS14 (ribosomal protein S14)
- MYDGF (myeloid derived growth factor)
- RPL8 (ribosomal protein L8)
- SNU13 (small nuclear ribonucleoprotein 13)
- RHOG (ras homolog family member G)
- RPS18 (ribosomal protein S18)
- HMGA1 (high mobility group AT-hook 1)
- RPS19 (ribosomal protein S19)
- ADRM1 (ADRM1 26S proteasome ubiquitin receptor)
- MZT2B (mitotic spindle organizing protein 2B)
- MRPL12 (mitochondrial ribosomal protein L12)
- KRT18 (keratin 18)
- COX8A (cytochrome c oxidase subunit 8A)
- LINC02762 (long independently transcribed non-coding RNA 2762)
- TIMM17B (translocase of inner mitochondrial membrane 17B)
- NOP53 (NOP53 ribosome biogenesis factor)
- PFN1 (profilin 1)
- TUFM (Tu translation elongation factor, mitochondrial)
- SNRPB (small nuclear ribonucleoprotein polypeptides B and B1)
- SLC25A39 (solute carrier family 25 member 39)
- ARL9 (ARF like GTPase 9)
- BOP1 (BOP1 ribosomal biogenesis factor)
- LMNA (lamin A/C)
- PRAF2 (PRA1 domain family member 2)
- NDUFAF8 (NADH:ubiquinone oxidoreductase complex assembly factor 8)
- RPS15 (ribosomal protein S15)
- JSRP1 (junctional sarcoplasmic reticulum protein 1)
- RPS2 (ribosomal protein S2)
- GNG5 (G protein subunit gamma 5)
- TSPO (translocator protein)
- MRPL13 (mitochondrial ribosomal protein L13)
- OAZ1 (ornithine decarboxylase antizyme 1)
- IMPDH1 (inosine monophosphate dehydrogenase 1)
- TBCB (tubulin folding cofactor B)
- CRB3 (crumbs cell polarity complex component 3)
- PPP1R14B (protein phosphatase 1 regulatory inhibitor subunit 14B)
- RPS5 (ribosomal protein S5)
- PYCR1 (pyrroline-5-carboxylate reductase 1)
- S100A6 (S100 calcium binding protein A6)
- FES (FES proto-oncogene, tyrosine kinase)
- SNF8 (SNF8 subunit of ESCRT-II)
- HGS (hepatocyte growth factor-regulated tyrosine kinase substrate)
- SLC52A2 (solute carrier family 52 member 2)
- PPDPF (pancreatic progenitor cell differentiation and proliferation factor)
- RPL28 (ribosomal protein L28)
- CLTB (clathrin light chain B)
- AP2S1 (adaptor related protein complex 2 subunit sigma 1)
- TPM2 (tropomyosin 2)
- CAVIN1 (caveolae associated protein 1)

Decreased expression (26):
PRR14L GNAS STMN1 PGK1 RPL6 MOGAT2 SRSF9 ANP32B ATP6AP2 RPS12 RRM2 SUCLG2 TPT1 ATP6V1D PCLAF MAGEA1 GPBP1 HSPE1 MDM2 RAN PSMD14 SP3 EIF4G2 ZFP36 PODXL
CASP6

Gene list: BD-50-HU68_10uM
Dose=10uM, Meclizine, PCYT2 inhibitor targeting NR1I3, PCYT2 (Novartis, 4034)
Link: https://pubchem.ncbi.nlm.nih.gov/compound/4034
